Gene list: AB-37-JM16_1uM
Species: Homo sapiens
Database: Harmonizome dataset NIBR DRUG-seq U2OS MoA Box Gene Expression Profiles
Description: Dose=1uM, (1aR,7aS,10aS,10bS)-1a,5-dimethyl-8-methylidene-2,3,6,7,7a,8,10a,10b-octahydrooxireno[9,10]cyclodeca[1,2-b]furan-9(1aH)-one, NF-kappaB (NFKB) Activation Inhibitors targeting IKBKB (Novartis, 6473881)
Link: https://pubchem.ncbi.nlm.nih.gov/compound/6473881
Set type: drug perturbation
Association: gene-drug perturbation associations by differential expression of gene following drug perturbation
Measurement: gene expression by RNA-seq

Increased expression (2):
PPDPF, RPL32

Decreased expression (2):
- XAGE5 (X antigen family member 5)
- FAM204A (family with sequence similarity 204 member A)
